Organism: Mus musculus
Source: KEA3, kinase perturbations GEO library
Content: genes that change after a single kinase is perturbed (GEO study)

Genes (301):
Shld1, Lppos, 1810010H24Rik, Pou2af2, 1810055G02Rik, 1810062O18Rik, 2010003K11Rik, 2200002D01Rik, 2310010J17Rik, 2310040G24Rik, Zbtb11os1, 2610306M01Rik, 2610528J11Rik, Selenoh, 2810416G20Rik, 2900042A17Rik, 2900064B18Rik, 3100003L13Rik, 4933438K21Rik, 5033406O09Rik, 5730414N17Rik, Degs1l, 9530034A14Rik, A930013F10Rik, A930035D04Rik,
A930036K24Rik, Aadat, Abcg2, Acsm2, Acy3, Adgrv1, Adh4, AI426330, Akr1b8, Alas2, Amdhd2, Amn1, Anxa11, Aox1, Aox3, Aptx, Ar, Arb2a, Arrdc2, Arsa, Arsg, Asic5, Asns, Astx5, Atp8b4,
BC030308, BC048546, Bcap29, Bcl6, Bid, Birc5, Blnk, Bmp6, Bmyc, Bri3, Btbd19, C6, C730036E19Rik, C8a, C8b, C9, Cadm4, Cadps2, Carmil1, Ccdc162, Ccl27b, Ccl6, Ccl8, Ccnb1ip1, Scart1,
Cd24a, Cd3d, Cd3g, Cd68, Cela1, Cenph, Cep83os, Ces1e, Ces2b, Ces2c, Chrna2, Ciart, Cib3, Clec2h, Clec4f, Clec7a, Clta, Cnr2, Col15a1, Col27a1, Comt, Cpeb1, Creld1, Csprs, Csrp3,
Cstad, Ctcflos, Cxcl14, Cyp2d12, Cyp2d9, Cyp46a1, Cyp4a12a, Cyp7b1, Cyp8b1, D630024D03Rik, Daglb, Dbp, Ddx3y, Dio1, Dkk4, Dpy19l3, Ear12, Eeig1, Eif2s3y, Eif4e3, Elovl3, Enpp5, Ercc3, F11, F2r,
F3, Fabp2, Fam114a1, Fam47e, Fcna, Fitm1, Fmn2, Fzd8, G0s2, Gadd45g, Gdpd3, Gm10482, Ccl27al, Gm15085, Catspere2, Gm2788, Btbd35f5, Gm2897, Gm6658, Gm8267, Gna14, Gnat1, Gnpda1, Gpcpd1, Grhpr,
Grm8, Gstm6, Gstp1, Gzma, Hba-a1, Hbb-b1, Hbb-b2, Hdac11, Higd1a, Hmga1b, Hmgn2-ps1, Hsd17b2, Hsd3b4, Hsd3b5, Htr1d, Htra4, Hunk, Id4, Ift70b, Igfbp3, Ikzf2, Irf2, Kctd13, Keg1, Klf1,
Klf2, Lmod2, Lnx1, LOC100504676, LOC102639841, LOC381765, Lrg1, Lyz2, Marco, Mcm5, Meiob, Mmp15, Mn1, Mnd1, Mterf2, Mtm1, Mup10, Mup3, Myb, Myc, Nagpa, Nat8, Neat1, Neb, Nek3,
Nenf, Nfe2l2, Nlrx1, Nme4, Nox4, Npr2, Nr1d1, Ear2, Nr3c2, Nucb2, Obp2a, Olfm3, Omd, Oxld1, Pcgf1, Pcsk4, Pcsk6, Pdilt, Pex11g, Pf4, Pglyrp1, Pgm3, Phlda1, Pink1, Plin2,
Pnpla7, Poglut3, Polr1has, Pou1f1, Pparg, Ppp1r14a, Prox1os, Psat1, Psg28, Qpct, Rap1gap, Rarres1, Rassf5, Rec114, Reck, Retnla, Rgp1, Ripor2, Rnf152, Rtkn, S100a10, S100a8, S100a9, Saa1, Saa2,
Scnn1a, Sec22c, Serpina12, Serpina4-ps1, Sipa1l2, Slc10a2, Slc22a7, Slc2a5, Slc39a2, Slc41a2, Slc5a6, Slco1a1, Smim19, Smim8, Snapin, Snca, Snhg11, Sox6os, Spns2, Srd5a1, Stap1, Stbd1, Sucnr1, Sult5a1, Susd4,
Taf1b, Tbc1d30, Tbcel, Trgv1, Trgv3, Tent5c, Them7, Thy1, Tnfaip8l1, Tmem8b, Tns2, Trap1a, Treh, Tsc22d1, Ttc39a, Ttc39c, Ttc8, Tubgcp2, Tyw5, Uaca, Ube2c, Vmn1r53, Vsig10, Wfdc17, Wnt5b,
Chchd2l2

Set: PINK1 KO MOUSE GSE60413 SAMPLE 2275
